Set: CPC007 HT29 24H-BRD-K22988559-10.0
Species: Homo sapiens
Database: Enrichr library LINCS L1000 Chem Pert
Set type: genes differentially expressed after treatment with a drug or compound
Resource: https://clue.io/

Up-regulated or higher (44):
- ABCE1 (ATP binding cassette subfamily E member 1)
- ABHD2 (abhydrolase domain containing 2, acylglycerol lipase)
- ARID4B (AT-rich interaction domain 4B)
- ATF7IP (activating transcription factor 7 interacting protein)
- ATP2A3 (ATPase sarcoplasmic/endoplasmic reticulum Ca2+ transporting 3)
- BCL6 (BCL6 transcription repressor)
- CAPN10 (calpain 10)
- CASP1 (caspase 1)
- CCHCR1 (coiled-coil alpha-helical rod protein 1)
- CCL5 (C-C motif chemokine ligand 5)
- CD300A (CD300a molecule)
- CD7 (CD7 molecule)
- CDC42 (cell division cycle 42)
- CNOT8 (CCR4-NOT transcription complex subunit 8)
- CNPY3 (canopy FGF signaling regulator 3)
- CST8 (cystatin 8)
- CTNNA1 (catenin alpha 1)
- DEXI (Dexi homolog)
- DKFZP434A062 (uncharacterized LOC26102)
- EDA2R (ectodysplasin A2 receptor)
- GGCX (gamma-glutamyl carboxylase)
- H1-1 (H1.1 linker histone, cluster member)
- IFNA2 (interferon alpha 2)
- INO80B (INO80 complex subunit B)
- IQCH (IQ motif containing H)
- ITCH (itchy E3 ubiquitin protein ligase)
- KAZALD1 (Kazal type serine peptidase inhibitor domain 1)
- KIRREL1 (kirre like nephrin family adhesion molecule 1)
- LOX (lysyl oxidase)
- OLFML2B (olfactomedin like 2B)
- PLXDC1 (plexin domain containing 1)
- PLXNA1 (plexin A1)
- PPIB (peptidylprolyl isomerase B)
- PPP2R5D (protein phosphatase 2 regulatory subunit B'delta)
- PTPN13 (protein tyrosine phosphatase non-receptor type 13)
- RAD50 (RAD50 double strand break repair protein)
- REX1BD (required for excision 1-B domain containing)
- RFPL2 (ret finger protein like 2)
- RGS5 (regulator of G protein signaling 5)
- SEC61A2 (SEC61 translocon subunit alpha 2)
- SNTB2 (syntrophin beta 2)
- SOX11 (SRY-box transcription factor 11)
- SPICE1 (spindle and centriole associated protein 1)
- SYNRG (synergin gamma)

Down-regulated or lower (34):
ATXN2L, ZNRF4, ZNHIT2, ZP2, CLDN18, OGFRL1, ZNF79, COPS8, ZZEF1, DNMT1, ZYX, ZNHIT1, ZSCAN16, ZRSR2, CD3E, FERMT2, ZNF783, ZNF839, ARHGAP25, ATP2B1, ZPBP, ZNF84, NVL, SFRP1, ZSCAN12,
POLR1HASP, DOCK6, ATP5PF, CUL9, DPY19L2P2, PDE4DIP, NHLRC2, TRPM3, CFLAR
